Organism: Homo sapiens
Source: Harmonizome dataset Tahoe Therapeutics Tahoe 100M Perturbation Atlas
Set type: drug perturbation
Association: gene-drug perturbation associations by differential expression of gene following drug perturbation
Measurement: gene expression by RNA-seq

Increased expression (100):
TMSB10, RPS3, MT2A, RPL37A, PTMA, RPS12, RPL4, RPL35A, CEACAM5, RPLP1, EIF1, RPS8, FTL, SEC61G, RPS17, RPL31, RPS27A, RPS6, RPL34, RPL26, RPS27, CEACAM6, ATF4, RPL5, RPS19,
RPL37, S100P, RPL12, SLC38A1, RPS2, RPL30, PRRC2C, ASPH, IFI6, RPS14, EGFR, MYL12A, RPL17-C18orf32, EGR1, B2M, RACK1, RPL36, RPL23, RPL9, LAMB3, CST3, EFNA5, MKNK2, RPL19, RPLP2,
UQCRB, PTPRM, HLA-B, ENO1, RPL13A, RPL11, RPS29, AKR1C1, NACA, S100A11, SRRM2, RPS15A, RPL18, RBM25, TPT1, GPRC5A, SP100, HNRNPH1, ACTG1, RPL35, HLA-A, RPL27, ANGPTL4, TRIM56, SERF2,
PARP14, EEF1D, AREG, RPS24, ENO2, PHLDB2, ATP1B1, ARL6IP1, RPL7, MKI67, NSUN6, SLC16A3, TOMM20, S100A6, LPP, LGALS12, VIM, RPS4X, RPS16, RPS13, NR4A1, WSB1, EIF3A, MGST1, NAP1L1

Decreased expression (100):
GAPDH, ERO1A, NDRG1, PHLDA1, HSP90B1, NAMPT, FAM13A, RICTOR, SOD2, PDIA3, KCMF1, GSK3B, FNDC3B, PABPC1, SPAG9, ARRDC3, FHIP1A, PDE8A, HSPA5, TSC22D2, HELZ, P4HA1, KMT2E, RBPJ, TMEM165,
ELL2, CDCP1, UBA6, CCNL1, NGLY1, PPP6R3, ADAM17, UBC, SEMA3C, CAPZA2, RAB1A, ATP13A3, PUM2, UBE2D3, JMJD1C, USP3, RAP1B, ZC3H11A, HILPDA, KDM6A, NDUFV2, ARID2, CYP24A1, UVRAG, P4HB,
MARK3, BIRC6, KDM2A, SEMA4B, TOP1, HYOU1, PTPRJ, BRWD1, WASF2, VOPP1, SUCO, DNAJC3, GLS2, MYOF, PDIA6, WDR45B, RNF145, RUNX1, SETD5, PTPN12, DYRK1A, NFKB1, SEC31A, UBR5, MORF4L2,
BRWD3, DTNA, KANSL1, CYLD, NPTN, PPP1CB, ANKRD17, YWHAZ, NCKAP1, CNOT1, TPD52, ADAM9, LDHA, COPA, USP9X, TAOK1, ATP2B1, ANXA5, HUWE1, ROBO1, HIVEP2, ATP11B, STRN3, SMAD3, GPC6

Gene set: Dorzolamide (hydrochloride)_NCI-H1573
Dorzolamide (hydrochloride) perturbation in NCI-H1573 cell line (Tahoe Therapeutics)
